Organism: Homo sapiens
Source: Enrichr library LINCS L1000 Chem Pert
Set type: genes differentially expressed after treatment with a drug or compound
Resource: https://clue.io/

Up-regulated or higher (189):
CILP, GPNMB, DHRS2, CLEC2B, SOD2, SH3BGRL, FABP4, STXBP2, LTBP1, ATF3, ECM2, CREB1, EPHX1, NMU, PRKCI, ITM2A, CCL8, PCDH7, GLUL, CSRP2, TWIST1, FYB1, COMP, ERBB4, LAMP3,
ADIRF, A2M, TBC1D9, CD4, DPT, AQP9, C3, RHOBTB3, TSPAN13, FN1, GNAI1, IDS, NCF2, GM2A, OLR1, ATP2A3, BTG2, STC1, TCF4, COL11A1, TMEM45A, PLS1, CTSV, TPMT, FOSB,
COL10A1, ADI1, FGFR3, SERPINF1, RNASET2, ACKR3, FZD5, H2BC12, TFPI2, H2BC12L, S100A8, LGMN, ALDH5A1, EGR1, DIRAS3, IL1A, HOXD1, CPE, IL2RG, F11R, IL1B, ASPN, TIMP3, RBP4, LRRC15,
VNN1, EXPH5, H2BC5, SEPTIN6, PLLP, FOS, PLAGL1, HSD11B1, SERPINA5, CARMIL1, RBP1, WASF1, ITM2C, FLRT2, ATP6V0E1, TXNIP, CCP110, TPSAB1, CFLAR, IL7R, TMT1A, FGL2, PRKAR2B, IKZF1, AOX1,
CREBL2, FRY, SCNN1A, TSPAN7, FXYD3, PRKCQ, GHR, H1-2, OMD, MANSC1, BCHE, IFITM1, DYNLT3, NR4A1, HSP90B1, ZNF467, CCN2, MAN1A1, SULF1, PCK1, AOC1, CXCL10, TPSB2, TYROBP, SPINT1,
CFB, BLNK, AQP1, PID1, GALNT6, CD9, FPR3, MAGEA3, RSAD2, CTSK, S100A9, XIST, KIF5C, IFIT1, IFI6, FBN1, FBLN1, CLIC2, TMEM47, CTSS, TPGS2, MXRA5, VAV3, COBLL1, MFAP5,
EIF5A, F13A1, CCN5, ISG15, P4HA1, CYBB, EPB41L4B, FHL1, TUSC3, ADH1B, CD84, CXADR, MAGEA6, KRAS, SPON1, IDO1, RAB25, CITED2, C1S, KCNJ2, ZNF331, SRPRA, IL13RA2, FZD6, RARRES2,
CDH1, RETREG1, VAMP2, SFRP4, IL6, DCN, GADD45B, GUK1, HRG, PTGS2, MEF2C, GREM1, NR4A2, DUSP4

Down-regulated or lower (84):
ABL1, ADGRG2, AKR1B10, ALDH3A1, ARHGEF12, ARHGEF2, ATG3, BHLHE40, BIN1, BLMH, BLVRA, BTG1, CA12, CAB39, CALML3, CALML5, CCNA2, CCNB2, CDC20, CDC42EP4, COA1, CREB3L1, CTSE, CYP1B1, DDIT4,
DDX3Y, DKK1, DNAJB1, DUSP5, EIF1AY, FHL2, FOSL1, FYN, GABRP, GLOD4, GRB10, HMGCS1, HMOX1, HSPA8, KDM5D, KEAP1, KIF20A, KLHL9, KRT14, LBR, LDLR, MACF1, MALL, MARCKSL1, MMP7,
MTCL1, MYBPC1, MYO1E, NES, NUP62, OLFML2A, PACSIN2, PCNA, PHLDA1, PLK1, POU2AF1, PRKCA, PTX3, PWP1, SMAD1, SMAD3, SNAP25, SORBS2, TBL1X, TCN1, TFF1, TIPARP, TM4SF1, TNC, TNFRSF11B,
TNFRSF21, TPX2, TRAM2, TXNRD1, U2AF1, UBR4, USP22, XBP1, YKT6

Gene set: LJP006 HS578T 24H-mitoxantrone-1.11
